# ZNF274

Organism: Homo sapiens
Source: Harmonizome dataset CM4AI KOLF21J CRISPRi Gene Perturbation Atlas
Set type: gene perturbation
Association: gene-gene perturbation associations by differential expression of gene A following perturbation of gene B
Measurement: gene expression by RNA-seq

zinc finger protein 274. This gene encodes a zinc finger protein containing five C2H2-type zinc finger domains, one or two Kruppel-associated box A (KRAB A) domains, and a leucine-rich domain. The encoded protein has been suggested to be a transcriptional repressor. It localizes predominantly to the nucleolus. Alternatively spliced transcript variants encoding different isoforms exist. These variants utilize alternative polyadenylation signals. [provided by RefSeq, Jul 2008] (NCBI Entrez Gene Database, 10782)

Increased expression (239):
PDILT, TXNDC8, PGAM4, PCDHB1, MILR1, TOMM20L, TBX15, MYBPC3, SLC25A41, SKOR1, TKTL1, CYP2E1, IL22RA1, BTN1A1, HNF4A, NTRK1, FER1L6, CFHR3, TMPRSS11A, FAM90A26, CD6, CHRND, ZNF492, COLEC10, CSTL1,
PAX2, NCCRP1, CRYGC, TAS2R13, PRDM13, TMC3, ABCA4, EPHB3, ARSH, SGCG, GPR78, NPIPA3, BTC, GLRA3, C6orf58, SIGLEC9, MFAP5, NUGGC, CA6, REN, GCKR, SFTPB, GUCY2F, PCDH8, CYP4B1,
FAM3D, SPMAP1, CLDN16, ALX4, TMIGD1, PAPOLB, TMEM196, DOK7, DOK2, MYL10, SPATA2L, ARMCX5-GPRASP2, YPEL4, GBP6, MT3, OR1R1, H2BK1, GREP1, SPEM2, CBLIF, CCN5, LORICRIN, PLAAT4, NECTIN4, CAVIN2,
OR8G5, REP15, COL6A6, GOLGA6L4, CLIP4, MAL, TRIM60, IRF8, TUBA3E, MAP1LC3C, PTPRC, SLFN14, ZIC4, GZMM, SLC45A2, F5, ABCA9, IL7R, PLB1, S100B, S100G, PIWIL3, INSRR, FAM186A, PRR18,
OR2A25, TBC1D10C, RAB40A, BRDT, KLF2, GAB3, ISL1, FNDC8, TEKT2, CHI3L2, PCDHGB1, CD177, P2RX6, FZD1, WDFY4, LRRK2, CROCC2, FAM135B, KCNN4, CERKL, IL40, JSRP1, WFDC6, GOLGA6C, KLHL41,
AKNAD1, MAP3K19, TRIM55, DUOX2, GLOD5, BAHCC1, CPSF4L, CXCR2, CRHR1, P2RY13, KCNS1, MUC13, SAMD7, OR11G2, CYP2D6, ARHGAP40, ASCL3, LOXL4, MAP4K4, IRX5, CNR2, ANKRD30A, CXorf58, ANKRD30B, ISLR2,
SFTA2, PRG2, LRRC24, UPK1B, R3HDML, CFP, ZNF396, IGIP, LAMP3, HTR1B, SYNGR4, BRI3, OTOP2, TMEM31, IL10RA, SLC38A8, RGS8, DEFB135, MMEL1, SPDYE2B, ADAM21, PPP1R3C, LYPD5, NAT16, PCDH19,
NOTCH4, SLC16A8, TFEB, MATN3, ARL4A, PROSER3, ATAD3A, PABIR3, ANXA4, C11orf42, ARC, NES, OSBPL11, ALMS1, BUB1B, SMIM15, SRSF4, MAPK8IP2, TRIM28, TMEM91, RCHY1, METTL9, MTMR3, H4C6, CUTA,
TUBD1, RBM12, CHMP7, CCT8, UBR1, KPTN, SARNP, MMP19, NLRP2, PHTF2, GPATCH8, ZNF18, TNFRSF12A, ZSWIM8, NUP210, LAMA1, RRAGA, SNTG2, TMED4, TOPORS, CNOT9, MRPL28, GPSM3, THAP12, FAIM,
DMXL1, FAM161B, RBP2, WDR87, GFI1B, LMNTD2, HECW1, C15orf61, MOAP1, LAYN, ABTB2, ZNF585A, RPGR, DEXI

Decreased expression (103):
SLC37A2 TRPC7 LYNX1 GOLGA6L7 KRTAP5-11 CD70 COPZ2 CLIC2 TENT5C BTNL9 HES3 TRIM73 RSPH4A RLN1 RAD17 TWIST1 ACADL RDH16 GPRASP1 CREB5 ADAMTSL4 ETNPPL C17orf107 LBHD1 OPTC
ADAP2 INSYN2B ATP5MGL SIGLEC15 DAPL1 SLC46A1 GLRB EHD2 TACSTD2 CDHR2 ZNF750 CD52 SSC5D RAD9B DDX43 HYAL2 SPDYE6 SLC10A1 PIK3IP1 GNPTAB FUT1 SLC35E4 FAM50B ARHGAP27 NDUFA12
CACNB3 CYP27A1 AFG1L FAM13A ZNF181 APBA2 CA5B IQCC YBX3 CEBPD NTNG2 GAPVD1 ZNF714 EP300 CLIC1 ACP1 RCE1 ARHGAP22 BAZ1B EPB41 DKC1 COX7B CASD1 ZNF597 KIDINS220
MRPS30 FRMPD3 NDUFV2 ETHE1 RHCE ERAL1 JUN FLRT2 E2F4 ATG2A PLEKHB2 GHRL FGF8 ZNF114 PIK3AP1 ZNF267 EMC8 E2F2 STIL SSX2IP TMEM74B MYO9B TKFC IFT172 ZNF709
LSM7 ARLN NR2E3
